# Pramipexole

Organism: Homo sapiens
Source: Enrichr library Proteomics Drug Atlas 2023
Set type: proteins whose abundance changes after treatment with a compound
Resource: https://www.nature.com/articles/s41587-022-01539-0

Up-regulated or higher (141):
- GPBP1 (GC-rich promoter binding protein 1)
- TPM3 (tropomyosin 3)
- ADIPOR1 (adiponectin receptor 1)
- IL27RA (interleukin 27 receptor subunit alpha)
- ZSCAN32 (zinc finger and SCAN domain containing 32)
- ZNF431 (zinc finger protein 431)
- SATB2 (SATB homeobox 2)
- GRHL1 (grainyhead like transcription factor 1)
- NMU (neuromedin U)
- DNAH14 (dynein axonemal heavy chain 14)
- TPM4 (tropomyosin 4)
- GEN1 (GEN1 structure-specific endonuclease)
- RPL6 (ribosomal protein L6)
- ZNF532 (zinc finger protein 532)
- CIAO2B (cytosolic iron-sulfur assembly component 2B)
- BMPR1A (bone morphogenetic protein receptor type 1A)
- ABCC9 (ATP binding cassette subfamily C member 9)
- NME6 (NME/NM23 nucleoside diphosphate kinase 6)
- TCP11L1 (t-complex 11 like 1)
- RBL2 (RB transcriptional corepressor like 2)
- PIK3C2B (phosphatidylinositol-4-phosphate 3-kinase catalytic subunit type 2 beta)
- FAM193B (family with sequence similarity 193 member B)
- AHCY (adenosylhomocysteinase)
- KLF5 (KLF transcription factor 5)
- TOX2 (TOX high mobility group box family member 2)
- TCF7 (transcription factor 7)
- SERAC1 (serine active site containing 1)
- COX7A2 (cytochrome c oxidase subunit 7A2)
- PCLO (piccolo presynaptic cytomatrix protein)
- ZNF579 (zinc finger protein 579)
- RPL32 (ribosomal protein L32)
- KSR2 (kinase suppressor of ras 2)
- PICK1 (protein interacting with PRKCA 1)
- EEF2KMT (eukaryotic elongation factor 2 lysine methyltransferase)
- OTX1 (orthodenticle homeobox 1)
- CPLANE1 (ciliogenesis and planar polarity effector complex subunit 1)
- ZNF696 (zinc finger protein 696)
- PDCD7 (programmed cell death 7)
- STX1A (syntaxin 1A)
- POLR1D (RNA polymerase I and III subunit D)
- TMEM200A (transmembrane protein 200A)
- ADGRF1 (adhesion G protein-coupled receptor F1)
- NPHP4 (nephrocystin 4)
- JOSD1 (Josephin domain containing 1)
- RPS24 (ribosomal protein S24)
- RPGR (retinitis pigmentosa GTPase regulator)
- ANKRD36C (ankyrin repeat domain 36C)
- PRKCH (protein kinase C eta)
- F3 (coagulation factor III, tissue factor)
- CKS2 (CDC28 protein kinase regulatory subunit 2)
- PFKFB1 (6-phosphofructo-2-kinase/fructose-2,6-biphosphatase 1)
- TRMT112 (tRNA methyltransferase activator subunit 11-2)
- PDGFRL (platelet derived growth factor receptor like)
- PRKCI (protein kinase C iota)
- SP100 (SP100 nuclear body protein)
- SRFBP1 (serum response factor binding protein 1)
- ZNF227 (zinc finger protein 227)
- LIN7A (lin-7 cell polarity scaffold A)
- RPS3A (ribosomal protein S3A)
- TMEM102 (transmembrane protein 102)
- TTLL4 (tubulin tyrosine ligase like 4)
- ZNF354B (zinc finger protein 354B)
- PUS10 (pseudouridine synthase 10)
- HS6ST1 (heparan sulfate 6-O-sulfotransferase 1)
- APC (APC regulator of Wnt signaling pathway)
- HGH1 (HGH1 cochaperone)
- GGACT (gamma-glutamylamine cyclotransferase)
- LNX2 (ligand of numb-protein X 2)
- DPF1 (double PHD fingers 1)
- ASB8 (ankyrin repeat and SOCS box containing 8)
- CDC25B (cell division cycle 25B)
- ACTG1 (actin gamma 1)
- ATF2 (activating transcription factor 2)
- ALG12 (ALG12 alpha-1,6-mannosyltransferase)
- ZCCHC24 (zinc finger CCHC-type containing 24)
- SPOPL (speckle type BTB/POZ protein like)
- RPL31 (ribosomal protein L31)
- DUSP6 (dual specificity phosphatase 6)
- SLC6A9 (solute carrier family 6 member 9)
- ZNF791 (zinc finger protein 791)
- ZNF428 (zinc finger protein 428)
- KIAA1958 (KIAA1958)
- TOB2 (transducer of ERBB2, 2)
- DKK1 (dickkopf Wnt signaling pathway inhibitor 1)
- DOLPP1 (dolichyldiphosphatase 1)
- ZMYM5 (zinc finger MYM-type containing 5)
- CCNG1 (cyclin G1)
- CDC37L1 (cell division cycle 37 like 1, HSP90 cochaperone)
- RGN (regucalcin)
- ISCA1 (iron-sulfur cluster assembly 1)
- PRDM4 (PR/SET domain 4)
- ZNF691 (zinc finger protein 691)
- LMF2 (lipase maturation factor 2)
- SEC14L1 (SEC14 like lipid binding 1)
- MNT (MAX network transcriptional repressor)
- VPS37C (VPS37C subunit of ESCRT-I)
- ADAM19 (ADAM metallopeptidase domain 19)
- BDNF (brain derived neurotrophic factor)
- USP31 (ubiquitin specific peptidase 31)
- ESYT2 (extended synaptotagmin 2)
- RHOC (ras homolog family member C)
- RPL37A (ribosomal protein L37a)
- FAM171A2 (family with sequence similarity 171 member A2)
- PTTG1 (PTTG1 regulator of sister chromatid separation, securin)
- CNTRL (centriolin)
- PTMA (prothymosin alpha)
- BRK1 (BRICK1 subunit of SCAR/WAVE actin nucleating complex)
- ZHX2 (zinc fingers and homeoboxes 2)
- VIM (vimentin)
- NOVA1 (NOVA alternative splicing regulator 1)
- SASH1 (SAM and SH3 domain containing 1)
- MYNN (myoneurin)
- MAP2K5 (mitogen-activated protein kinase kinase 5)
- CCNF (cyclin F)
- PLXNB1 (plexin B1)
- CNEP1R1 (CTD nuclear envelope phosphatase 1 regulatory subunit 1)
- CYBRD1 (cytochrome b reductase 1)
- ELK1 (ETS transcription factor ELK1)
- POLR2L (RNA polymerase II, I and III subunit L)
- ACAP3 (ArfGAP with coiled-coil, ankyrin repeat and PH domains 3)
- LYSMD2 (LysM domain containing 2)
- MTFP1 (mitochondrial fission process 1)
- ZWINT (ZW10 interacting kinetochore protein)
- FAM135A (family with sequence similarity 135 member A)
- SH2B2 (SH2B adaptor protein 2)
- TTC39B (tetratricopeptide repeat domain 39B)
- RNF138 (ring finger protein 138)
- ENY2 (ENY2 transcription and export complex 2 subunit)
- NKAPD1 (NKAP domain containing 1)
- LEPROTL1 (leptin receptor overlapping transcript like 1)
- HIPK2 (homeodomain interacting protein kinase 2)
- RHOA (ras homolog family member A)
- REV1 (REV1 DNA directed polymerase)
- UEVLD (UEV and lactate/malate dehyrogenase domains)
- ARL16 (ARF like GTPase 16)
- SLC30A6 (solute carrier family 30 member 6)
- DBF4 (DBF4-CDC7 kinase regulatory subunit)
- FAM53B (family with sequence similarity 53 member B)
- NPHP3 (nephrocystin 3)
- STYK1 (STY kinase 1)
- MAML1 (mastermind like transcriptional coactivator 1)

Down-regulated or lower (144):
ABHD3, ABLIM3, ADGRG1, AMPD1, AOC1, ARAP2, ARHGEF37, ARL14EPL, ATG10, ATG4D, AZGP1, CABLES1, CC2D2A, CCDC158, CCDC73, CGNL1, CHDH, CHKB, CLTA, CMC4, COL11A1, COL6A3, COP1, CREG1, CRPPA,
CTSL, CYP24A1, DDAH2, DEDD, DHDDS, DIPK1A, DLEC1, DUS4L, ELF3, ELF4, F5, FAM133A, FAM219A, FAM3A, FAT3, FGF2, FGG, FN1, FTL, FUNDC1, FZD3, GATAD1, GEMIN7, GPATCH2L, GPRASP2,
GSTA1, GTPBP2, HBA1, HDDC3, HEMK1, HMCN1, HRH1, INTU, IPMK, IQCJ-SCHIP1, ISCA2, ITGB1BP1, KCNAB2, KDM5B, LRFN3, LRP1, LRP10, LRRC8B, LYST, MAN1B1, MAPDA, MCOLN1, MEST, MLH3, MR1,
MROH6, MSANTD3, MUC16, NDUFA11, NEO1, NPDC1, NRBP2, OASL, OSBPL7, PAH, PAQR7, PHLDB3, PHYKPL, PKM, PLA2G6, PLEK, PRDM2, PRKAA2, PTBP1, PTGES, RAB27B, RAB6D, RAP1B, RBM41, RBPJL,
RHBDF1, RNASE4, RNF135, RNF167, RNF170, ROGDI, RTN2, SAYSD1, SBSN, SERINC1, SERPINB8, SH3YL1, SLC15A4, SLC26A6, SLC29A2, SLC35F6, SLC39A4, SNCA, SPIDR, STARD5, STARD9, STK16, SYDE2, TAF8, TBC1D32,
TBX3, TCAIM, TMEM134, TMEM208, TNFRSF10B, TOR2A, TSPAN15, TUBAL3, TUFT1, UVRAG, VAMP3, WDR25, YDJC, YPEL5, ZBTB4, ZMAT5, ZNF397, ZNF445, ZNF839
